Organism: Homo sapiens
Source: Harmonizome dataset CM4AI KOLF21J CRISPRi Gene Perturbation Atlas
Set type: gene perturbation
Association: gene-gene perturbation associations by differential expression of gene A following perturbation of gene B
Measurement: gene expression by RNA-seq

Increased expression (255):
OR52N4 ATOH7 SLC5A8 GBA3 TG FGF23 SLC26A9 HCRTR2 C1QTNF9 ALOX15B LRRK2 THBD LTB TGM5 LPAR5 DLX3 DLL4 FRK LOC124900192 LOC107986837 CST1 HNF4A CRYGA GARIN1A RS1
IL2RA CD27 DNASE1L2 NR1H4 CARD16 RNF17 CFL1 SCG2 MS4A4A ENTHD1 SCN2B SLC26A1 ENPP6 PDE6C DNAJC5G PDE7B KCNE2 WNT8B PRR29 TEX38 MPP4 ITIH6 HIC1 CYP4A22 STAP1
LILRB5 UMODL1 MS4A15 SSMEM1 SIGLEC1 SLC30A2 C19orf67 SHCBP1L TAL1 CXCL2 ADAMTSL5 GUCY2D RNASE9 H2BK1 STING1 SEPTIN14 PCDHGA9 AVPR1A SOHLH1 TMIGD1 PDC SMLR1 SLC1A7 APOBEC3A H3-5
CCDC9B H4C14 H3C3 CLEC20A TUBB8B H2BW2 H2BW1 SPATA46 G6PC1 TMEM271 GMCL2 NEURL3 LY6H IL4 SCRT2 MEOX1 LOC124901449 NXPE4 TRIM60 CDX2 CPNE6 GRXCR1 TPBGL OVOL3 SLAMF1
HNF1B MOV10L1 ASZ1 GPR85 GTSF1 PCK1 CELA2A CCR3 PRR4 PRR18 TMPRSS11F LMOD3 ZNF479 FATE1 PMP2 MORC1 SLC25A52 PCDHGB1 ENDOU IL9R FCN1 IL12A AMER2 C5AR2 ZC3H12D
LIMS3 CRYBA1 STMND1 PRR15L NTSR2 SOWAHA C20orf173 PRM1 NIPAL4 MUC7 CPA3 TAF7L HOPX ALDH3B2 DHH C7orf33 MAP3K19 EFCAB3 SYNE3 CHIT1 RSPH10B2 QNG1 ANKRD61 SCML4 SAMD5
FUT5 GPBAR1 OPTC PSG8 CDC14C TRIM7 GALNT5 FAIM2 ASCL3 ZC2HC1B PHGR1 MMRN1 IRX5 NPC1L1 LY6G6D LGALS12 MMEL1 SPDEF ARGFX SCNN1B CD80 SIGLEC15 OR56B1 CD8B MSLN
NT5C1A LRRC74A KCNA2 GCM1 CD200R1 CHD5 FEZF1 THUMPD1 AUNIP KCNV2 PRKAA2 SNAPC3 ADH5 GCNT2 FTCD ATP6V0A1 EIF3G CRY1 HOGA1 ICAM5 GOLGA6L7 G0S2 WASL UNC119 FAM124A
VANGL1 RESF1 PARP8 KBTBD3 ZNF436 SMARCA1 FARSB CAP2 SPEF1 PROCR DECR1 LIN7A NCOR1 RDH16 MSN POU3F4 SLC16A9 PAPOLA INTS11 IARS2 SHE LCN10 SPDYE6 ELFN2 F11
TMEFF2 MICA YJEFN3 KLK6 TIMM10 KLF7 SETD5 SRRM3 ABCC5 GRM1 WWP1 NACC2 DYNC2LI1 ZNF454 AGGF1 CORO1C SPRYD3 ZNF443 DAP3 ATP2A2 FAM229B GSTK1 PBX4 PRDM1 SLC2A11
NR4A1 IGBP1 DOK5 CTSL TUBA4A

Decreased expression (104):
ANGPTL4, RTP1, CD164L2, LAMP5, LCP2, SMIM41, MOSMO, REEP6, PRR13, SS18L2, DIPK1A, CHRNB2, OIT3, ASCL2, GSTT2, CLCN1, RLN1, PRDM7, SPATA31H1, SLC46A3, HCRTR1, LILRB3, TAL2, ASMT, BTLA,
GIPC3, C10orf90, ZNF514, SFTA2, MAB21L1, EMP1, TTC9B, HTR1B, APBB1IP, USP35, CCNA1, SCN7A, NOXO1, SHISAL2B, RPL10A, ZNG1F, CFAP46, RAI14, ANKS6, COPG1, ADAR, ARRB2, MBTPS1, C6orf118, VWC2L,
SLC7A11, TMEM52, TMED5, FBXW11, ZBTB39, CNNM4, GALNT6, ERLEC1, ZNF750, MUC4, PDGFA, ZNF211, ATP1B2, CREG1, SLCO4C1, TINF2, SCN4B, LOC124902694, SEPTIN4, ARHGAP9, UBTF, MOGAT3, ASB12, YAP1, ST8SIA3,
DGKD, DIAPH2, KCNJ8, MST1R, COQ10A, HDAC9, LDB1, TWF1, PROCA1, GTF3C5, ESCO2, MED25, TGFB3, ADRA2A, POMC, ZDHHC9, CNTD1, RNF185, SPDYE3, MEGF11, LGALSL, RAC2, KDM5C, SLC2A13, MYO10,
H2BC14, TMEM167B, ZNF586, B3GNT7

Gene list: HPS6
Hermansky-Pudlak syndrome 6. This intronless gene encodes a protein that may play a role in organelle biogenesis associated with melanosomes, platelet dense granules, and lysosomes. This protein interacts with Hermansky-Pudlak syndrome 5 protein. Mutations in this gene are associated with Hermansky-Pudlak syndrome type 6. [provided by RefSeq, Jul 2008] (NCBI Entrez Gene Database, 79803)
